CRCGN015_MCF10A_48H:L19
Homo sapiens, Harmonizome dataset Carcinogenome Chemical Perturbation Carcinogenicity Signatures

3,3'-dichlorobenzidine 96.79 um perturbation at 48 h in MCF10A (Carcinogenome)

Set type: small molecule perturbation
Association: gene-small molecule perturbation associations by differential expression of gene following small molecule perturbation
Measurement: gene expression by L1000 assay

Increased expression (141):
WIF1 H2BC21 CCND3 C2CD2 CDPF1 MUC1 KEAP1 GRN SQSTM1 ATP6AP1 PNKP PACSIN3 TIPARP LRP10 DPF2 FAM193A IER3 DRAP1 SEC24C CAPN1 TXNRD1 GATA2 HBA1 KIAA0232 PLCB3
ZMIZ1 COPG1 YY1AP1 CYTH2 KIF3B FAM114A1 ARL4C H2AC6 ACADVL JUP FAM50A TRIM8 VPS39 ZC3H4 TTC17 ADAR TALDO1 ARID5B WDR19 ZCCHC24 GOLGB1 CYB5R2 KIF13B DDB1 HSPA1B
H2AC19 TNFRSF1A NELL2 VPS37C BSDC1 SLC35E2B SPG11 RGL2 SAP130 SHFL NOP53 ZFP36 GDI1 ABCF1 CTSL TSC1 PDXDC1 HSPA1A DDR1 PTOV1 GOLPH3L H2BC5 WDR26 MINDY1 EPN2
HDLBP GAK VGLL4 H2BC9 CXCR2 ZFTA ATG2A WIPF2 PUM1 TUT7 ATP9A GDF15 PBX1 NBPF3 RAB5B FXR2 PLAG1 P4HB NAV2 TBX3 SIRT1 WBP1L MKNK2 ACIN1 TMBIM1
STAU1 GOLGA3 HMOX1 TXLNA SPSB3 TNKS2 UBQLN2 CHD8 OPLAH STK38 SLC67A1 TERF2IP GPKOW XYLT2 IRF9 FOXO4 TP53BP1 HERC2 GOLGA8F CD63 NOL3 WDTC1 UPK1A H2BC4 TMPRSS11E
GMPPA KRT4 ACP2 CNOT2 RPN1 KLHL21 SLC25A44 SLC61A1 GCC2 RTN3 SEC16A GABARAP WFS1 SLC2A10 EIF4H CSRNP2

Decreased expression (270):
MSMO1, OAT, DCK, TIMM9, MAD2L1, CDK1, NPDC1, MELK, GPHN, POLE2, HADH, RUVBL1, RPA3, CCNA2, PSMG1, HPRT1, CYCS, ZDHHC6, COX16, FAM216A, TRMT11, CCNB2, HDAC2, GEMIN2, DCTPP1,
TOP2A, SLC35F2, NDUFB6, CDKN3, WDR12, ELP4, ABCE1, PCNA, ELOVL6, LSM6, ADPRM, HSPE1, LYRM2, OSGEPL1, CENPM, LSM3, HSPD1, TRIP13, RFC4, PSMG2, VRK1, COMMD10, DTL, SDHAF3, THOC7,
ENTR1, MOCS2, TTK, BZW2, CEBPZ, RPS5, ATP5PO, RWDD2B, FOXN2, HMMR, PRELID3B, PUS3, CCDC59, PUM3, DTYMK, GINS2, HMGB2, CD58, BCCIP, ITGAE, EZH2, UCHL5, ATG5, NDUFB5, PLGRKT,
NDUFAF4, CDK4, NUP37, EMC8, UTP6, DLGAP5, PRMT3, GEMIN6, DMAC2L, CLCNKA, CCNB1IP1, PSMD6, ABT1, USP39, SNRPD2, CTNNAL1, ANAPC10, MTHFD1, EAPP, CENPU, FPGS, EXOSC9, OXSM, GTF2A2, SINHCAF,
NXT1, MRPL39, THAP1, ADH5, NUDT21, NDUFA6, TMEM267, NAA15, GIN1, AK8, HIKESHI, LSM7, SEC23A, MYNN, COMMD8, GINS1, MTERF3, TMEM242, FKBP14, GART, NMD3, DEPDC1, MRPL42, CDC45, PAK1IP1,
FXN, PARL, NOC3L, FRG1, MRPL3, BLMH, MPC2, RSRC1, HDDC2, NUDT2, SIGMAR1, MCM4, POT1, PDSS1, TXNDC9, HEMK2, HACD2, SNRPE, PES1, PCMT1, MCMBP, GGH, RALA, TMEM126B, BRIX1,
DUSP14, PSMA3, STMN1, ZNF83, CBX3, WDR41, RPL39L, ACTL6A, POLR1E, MRPS27, FERMT2, HACD3, MTREX, FASTKD3, SNU13, SGPP1, CHMP2B, LIAS, IARS2, TMX1, NUP205, CDC20, PNO1, NUBPL, ASDURF,
AK6, HMGCR, HSPA14, YARS2, CMC2, DHFR, HSD17B7, CETN3, ITGB3BP, TMPO, CHRNA5, MED7, CD24, MELTF, COQ3, H1-10, YIPF5, GNG10, PAM16, SNX2, HACD1, CELSR3, CCT5, PPID, XRCC4,
QRSL1, PTMS, SNRPF, MRPS7, RACGAP1, UBE2G2, CDK7, IDI1, ECT2, MRTO4, LOC124905557, PLK1, UBA3, KATNA1, ARHGAP4, TIPRL, MRPS33, UBE2C, CSTF1, POLR2F, ADI1, MCM6, METTL18, SGCB, NIP7,
SARS2, SUZ12, MYO19, UTP11, CNBP, SS18L2, PBK, GPA33, MAK16, CSRP2, EEF1E1, ENY2, EXOSC8, ASPM, NARS2, RPL29, ZWINT, ZFYVE21, MICA, ADSL, CRYZ, SPA17, INSIG1, EXOC5, NCAPG2,
ATP5F1C, RSU1, THBS1, PAGR1, MRPL48, RAD51C, RPS7, DCLRE1A, MBIP, MRPL11, MANEA, CHMP6, RPS21, MRS2, ARMC1, LGALSL, ZWILCH, GOLGA7, MCC, L2HGDH
